Organism: Homo sapiens
Source: Harmonizome dataset Tahoe Therapeutics Tahoe 100M Perturbation Atlas
Set type: drug perturbation
Association: gene-drug perturbation associations by differential expression of gene following drug perturbation
Measurement: gene expression by RNA-seq

Increased expression (100):
NFAT5, RASSF8, TP63, CD44, PSD3, DST, VCL, HLA-B, ERRFI1, IMMP2L, ZDHHC14, STAT1, SEMA3A, CAPRIN2, ARHGAP5, RUNX1, CADM2, PARP14, EHBP1, RIGI, MACF1, TSC22D1, BCAR3, HDAC9, PRELID2,
SP100, WWTR1, PLEKHA4, EIF2AK2, RAD51B, LPP, PLSCR1, DPYD, FMNL2, RAB27B, GBE1, BNIP3L, KCNMA1, PLK2, IFIH1, B2M, GNB1, TNS3, TXNIP, TFPI, CFAP299, RPS12, CSMD3, WARS1, ZC3HAV1,
NPAS2, IFIT3, IFI6, LRRC49, HSP90AB1, DYNC1H1, JMJD1C, ENO1, BICD1, SDK1, NR2F1, CUX1, RPL37A, UBE2E3, EXOC4, TRIP12, AEBP2, ZNF644, FNIP1, AGAP1, INPP4B, TGM2, PDE10A, ITGB1, EPHA4,
MYCBP2, LOC102724023, RSU1, HLA-E, EFNA5, IFIT2, TTC3, HERC4, INTS6, DDX60L, GOLGB1, SERPINA3, SCAPER, ARB2A, ZKSCAN1, EGFR, RAPH1, DOCK1, AGO3, ASPH, ETV6, CMIP, DNER, APLP2, TRIM56

Decreased expression (100):
MT2A, GAPDH, VIM, HSP90B1, GPRC5A, TMSB10, HSPA5, RPL35A, MT1X, TXNRD1, PTMA, LOC112694756, FTL, RAI1, GARS1, CENPF, PABPC1, ACTG1, IGF2BP3, TM4SF1, EEF2, KLF6, ERO1A, RPS6, RPL23,
SLC20A1, RPL5, MAP1LC3B, POTEF, MKI67, TNFRSF10D, SCD, SPAG9, EIF1, S100A10, RPLP1, SMC4, KMT2E, TMEM41B, SPRY4, SEPTIN7, TOP2A, PTP4A2, EIF4A1, MT1E, ZMYND8, EGR1, EMP1, WSB1, HMGA1,
RBM25, RPL32, KHDRBS1, SERPINE1, EZR, RPS23, RPL17-C18orf32, ASAP1, ASPM, FOSL1, RPS4X, RPL19, MTF2, TPX2, TNFRSF6B, RLF, NAMPT, RPL34, XPO1, KDM3A, NUP58, TIMP1, MIS18BP1, RPL9, UAP1,
WDR45B, S100A6, DLG1, BMERB1, RPL36, PHLDB2, ESYT2, LGALS1, PRRC2C, USP34, USP3, POM121C, PRDX1, AREG, RBM39, SRPK2, ARL6IP1, FTH1, PTBP2, CEP170, WDR26, MARK3, RPLP0, RPS29, ADGRG6

Gene list: Sinomenine_MIA PaCa-2
Sinomenine perturbation in MIA PaCa-2 cell line (Tahoe Therapeutics)
